Gene list: PHF21A
Organism: Homo sapiens
Source: Harmonizome dataset CM4AI KOLF21J CRISPRi Gene Perturbation Atlas
Set type: gene perturbation
Association: gene-gene perturbation associations by differential expression of gene A following perturbation of gene B
Measurement: gene expression by RNA-seq
PHD finger protein 21A. The PHF21A gene encodes BHC80, a component of a BRAF35 (MIM 605535)/histone deacetylase (HDAC; see MIM 601241) complex (BHC) that mediates repression of neuron-specific genes through the cis-regulatory element known as repressor element-1 (RE1) or neural restrictive silencer (NRS) (Hakimi et al., 2002 [PubMed 12032298]).[supplied by OMIM, Nov 2010] (NCBI Entrez Gene Database, 51317)

Increased expression (216):
HLF EPPIN FOXA2 HES7 NCF1 UMOD OR10A2 PDZD9 DUSP15 MUC5B NDST4 PRSS41 ENPP6 CLEC12A GPR55 DUXB GNLY NANOS3 TRIM15 MAGEA6 MGAM2 UCP1 KCNJ9 KCNJ4 KRT73
OXT MMP20 BHMT2 TRPC5OS CAPS CPLX4 C2orf78 PRDM8 TRIM42 CLEC5A ASB10 NEU4 SHCBP1L PECAM1 SLC39A2 SPRR1B BHLHE40 TDRD6 RGPD3 LEP ACKR5 HBG2 SCEL MYH8 MYH7
ACER1 FMO2 PLCZ1 SLC2A7 IQCF1 CLDN16 TMEM275 CIMIP2C DPEP2NB MAP3K4-AS1 MYMK EZHIP IHO1 CCDC197 ELOA2 ERFE MYPN F5 OR7D2 OLAH CCDC17 FOXD4 HHEX CATSPERH USH1G
COL19A1 SRL SBK3 NR1I3 HAPLN2 LTK PRG4 PLEK2 C7 GTSF1 SAA1 GSC PRR18 C1QTNF8 GJA4 ASTL CH25H ZSCAN1 KCNK9 KCNK4 LRRC46 GP1BB CABP7 GPR62 BCL2L15
PSG8 KRT17 PLA2G4D SERINC4 RORC CLEC1A CALML6 AGR2 RAD51AP2 ADORA3 CYP1A1 KLK8 CHRNA1 CHRNA6 HLA-DQA1 KLK12 KLK11 CTXN2 ZCCHC12 RGCC COL17A1 TTC9B MAB21L1 CBX6 SPINK9
ITGB7 ZC3H12D GML MAPK11 SLC25A31 CLCNKB PPP1R3A VAX2 FXYD3 WNT4 IFITM10 ANGPTL5 OR6B3 ANGPTL3 MMP13 CD226 SLC36A2 TTC36 CHST5 PCDHB9 BCL2A1 PPP1R3G GRM6 KCTD14 ITPKA
RTN4RL1 FGF6 FUT6 NNMT TYR ITGA8 LRRC74B TGM6 PCDHGA12 PAK3 SPACA9 PROC TBC1D24 MRPL23 TRIM16 BACC1 ZFYVE27 UBE2D2 ZWILCH DEAF1 PPP1R36 DDX42 NUSAP1 IQCK CAPN6
GYS2 HASPIN LOC124902694 GPR179 FBXO33 HRH3 CERKL FBP1 CRACR2B DNAJB14 AVPR1B UPP1 FGF2 CCDC3 FASTKD4 NMNAT2 MCUR1 METTL2B NDUFS7 C17orf78 MSRB3 ALAD NLGN3 PANK1 BORCS5
GFRA1 ZXDC RANBP17 APBA3 COPS4 CYP27A1 PPP6R3 PSMA4 COL26A1 HES6 HACD2 ADCK5 ZNF680 TXNDC9 ZNF572 STBD1

Decreased expression (101):
- FGF4 (fibroblast growth factor 4)
- HSPB2 (heat shock protein family B (small) member 2)
- TVP23B (trans-golgi network vesicle protein 23 homolog B)
- DCAF12L2 (DDB1 and CUL4 associated factor 12 like 2)
- SMIM22 (small integral membrane protein 22)
- CNN2 (calponin 2)
- GALNT9 (polypeptide N-acetylgalactosaminyltransferase 9)
- CRYGN (crystallin gamma N)
- CORIN (corin, serine peptidase)
- PCDHB12 (protocadherin beta 12)
- SLC41A3 (solute carrier family 41 member 3)
- TTC29 (tetratricopeptide repeat domain 29)
- SYBU (syntabulin)
- MAP2K5-DT (MAP2K5 divergent transcript)
- SERPINB9 (serpin family B member 9)
- KLHL35 (kelch like family member 35)
- ADAP1 (ArfGAP with dual PH domains 1)
- SNTN (sentan, cilia apical structure protein)
- NAT16 (N-acetyltransferase 16 (putative))
- MLANA (melan-A)
- C11orf42 (chromosome 11 open reading frame 42)
- SPMIP9 (sperm microtubule inner protein 9)
- GPD1 (glycerol-3-phosphate dehydrogenase 1)
- MYOM2 (myomesin 2)
- ZC2HC1B (zinc finger C2HC-type containing 1B)
- SPDYE6 (speedy/RINGO cell cycle regulator family member E6)
- TNS4 (tensin 4)
- ECM1 (extracellular matrix protein 1)
- LRRC56 (leucine rich repeat containing 56)
- PAX7 (paired box 7)
- HTR6 (5-hydroxytryptamine receptor 6)
- FAM177B (family with sequence similarity 177 member B)
- DCLK3 (doublecortin like kinase 3)
- LRTM3 (leucine rich repeat transmembrane protein 3)
- DEFB131B (defensin beta 131B)
- ATP2C2 (ATPase secretory pathway Ca2+ transporting 2)
- AKR7A3 (aldo-keto reductase family 7 member A3)
- ZNF98 (zinc finger protein 98)
- TNFRSF18 (TNF receptor superfamily member 18)
- PCDHGB7 (protocadherin gamma subfamily B, 7)
- KIF12 (kinesin family member 12)
- PHF21A (PHD finger protein 21A)
- SNX31 (sorting nexin 31)
- AP5S1 (adaptor related protein complex 5 subunit sigma 1)
- GSG1 (germ cell associated 1)
- DPPA3 (developmental pluripotency associated 3)
- CRIP1 (cysteine rich protein 1)
- GMPR2 (guanosine monophosphate reductase 2)
- ADRA1A (adrenoceptor alpha 1A)
- CCNE2 (cyclin E2)
- TCTA (T cell leukemia translocation altered)
- ARHGAP15 (Rho GTPase activating protein 15)
- TRPV2 (transient receptor potential cation channel subfamily V member 2)
- CPPED1 (calcineurin like phosphoesterase domain containing 1)
- TBC1D14 (TBC1 domain family member 14)
- PHC1 (polyhomeotic homolog 1)
- PRKD1 (protein kinase D1)
- GALK2 (galactokinase 2)
- NFYB (nuclear transcription factor Y subunit beta)
- AURKB (aurora kinase B)
- IDH1 (isocitrate dehydrogenase (NADP(+)) 1)
- UBALD2 (UBA like domain containing 2)
- BRSK2 (BR serine/threonine kinase 2)
- CETN3 (centrin 3)
- SP4 (Sp4 transcription factor)
- BOLA2B (bolA family member 2B)
- UNC5CL (unc-5 family C-terminal like)
- CCR9 (C-C motif chemokine receptor 9)
- SHISAL2A (shisa like 2A)
- CYCS (cytochrome c, somatic)
- MAP2 (microtubule associated protein 2)
- NRBF2 (nuclear receptor binding factor 2)
- C9orf40 (chromosome 9 open reading frame 40)
- CCDC138 (coiled-coil domain containing 138)
- PRPS1 (phosphoribosyl pyrophosphate synthetase 1)
- WDTC1 (WD and tetratricopeptide repeats 1)
- CD38 (CD38 molecule)
- ATXN2L (ataxin 2 like)
- TSPYL1 (TSPY like 1)
- MATK (megakaryocyte-associated tyrosine kinase)
- TCF25 (TCF25 ribosome quality control complex subunit)
- RPRD2 (regulation of nuclear pre-mRNA domain containing 2)
- DMXL1 (Dmx like 1)
- CGNL1 (cingulin like 1)
- FAIM (Fas apoptotic inhibitory molecule)
- CHN1 (chimerin 1)
- TRIM52 (tripartite motif containing 52)
- MCM9 (minichromosome maintenance 9 homologous recombination repair factor)
- NRXN3 (neurexin 3)
- GRM2 (glutamate metabotropic receptor 2)
- TOP6BL (TOP6B like initiator of meiotic double strand breaks)
- MGAT4C (MGAT4 family member C)
- HTR2B (5-hydroxytryptamine receptor 2B)
- CSGALNACT1 (chondroitin sulfate N-acetylgalactosaminyltransferase 1)
- UBL5 (ubiquitin like 5)
- SUSD1 (sushi domain containing 1)
- CEP350 (centrosomal protein 350)
- SERPINB1 (serpin family B member 1)
- TMEM91 (transmembrane protein 91)
- BICDL1 (BICD family like cargo adaptor 1)
- SLC25A44 (solute carrier family 25 member 44)
